Set: BD-33-HT38_10uM
Species: Homo sapiens
Database: Harmonizome dataset NIBR DRUG-seq U2OS MoA Box Gene Expression Profiles
Description: Dose=10uM, Epacadostat, Highly Potent and Selective Indoleamine-2,3-dioxygenase 1 (IDO1) Inhibitor for Immunooncolog;Epacadostat is an investigational cancer drug.[1] Epacadostat is an inhibitor of indoleamine 2,3-dioxygenase-1) (IDO1).[1][2] targeting IDO1 (Novartis, 135564890)
Link: https://pubchem.ncbi.nlm.nih.gov/compound/135564890
Set type: drug perturbation
Association: gene-drug perturbation associations by differential expression of gene following drug perturbation
Measurement: gene expression by RNA-seq

Increased expression (66):
RPL38 RPL37 RPLP1 RPS29 RPS27 RPS21 RPLP2 C19orf33 RPL37A FAU RPL18A POLR2L RPS15 ZNHIT1 UQCR11 UQCR10 COX8A RPL28 RPS3 RPL41 MZT2B COX6B1 PRDX5 MZT2A RPL31
KISS1 ROMO1 RPL32 ATP6V0B RPS10 SSR4 COX6A1 RPL13A RPL36 ERGIC3 RPL18 HMGA1 NDUFB10 GUK1 POLR2F MT1E RPL27 LAGE3 TMA7 FES RPS17 LAMTOR4 MT2A PSMB6 NDUFA11
RPL35A RPL34 MRPL13 GSTP1 RPL35 COX5B ANAPC11 NDUFC2 MYL12B ZNF90 RPL19 MTLN TMEM9 TMSB10 CISD3 NDUFA9

Decreased expression (28):
RPL11 NFKBIA MYL6 RXYLT1 RPS14 RBPJ SAV1 CDC20 LRRC37B SRPX FHL2 PPDPF KPNB1 SRSF4 CMTM3 CPA4 SF3B6 TARDBP PKM ZSCAN29 HNRNPA2B1 MCM3 COL1A1 RAB21 ACTN1
TPM1 YBX3 DNAJC5
